Sodium-Gualenate
Homo sapiens, Enrichr library LINCS L1000 Chem Pert Consensus Sigs

Set type: genes differentially expressed after treatment with a drug or compound
Resource: https://maayanlab.cloud/sigcom-lincs/#/Download

Up-regulated or higher (246):
ABCA8, ABCC5, ACSL1, ADCY9, ADGRE5, AEBP1, AFF1, AHNAK, AKAP1, ALDH1A3, ALOX15B, ALPP, ANKRD10, ANOS1, APOD, ASAP1, ATAD2, ATXN7, AZU1, BCAR3, BCAT2, BOP1, BST2, BTBD3, C2CD2,
C3, C7, CALCA, CASD1, CCNB1, CD58, CDC20, CEMIP2, CFD, CFI, CGA, CILP, CLEC16A, CLIC5, CNDP2, COL16A1, CPSF6, CPT1A, CTSZ, CUX1, DCLRE1C, DDX23, DDX3Y, DENND1B, DHRS2,
DKC1, DLD, DMTF1, DNAJA3, EEF1D, EIF1AY, EIF4G1, ELAC2, ELANE, EMP2, ERBB3, FABP4, FABP5, FADS2, FAM13B, FASTKD5, FBLN1, FBN2, FGFR1, FLRT2, FLRT3, FNDC3B, FRS2, GABRE, GAS1,
GATAD2A, GNA15, GNPAT, GPC3, HDAC4, HEATR1, HELLS, HNRNPA0, HNRNPA1, HNRNPA2B1, HNRNPD, HNRNPM, HOMER2, HOXB6, HOXC10, HOXC6, HSPA1A, HSPA5, HSPA9, HTATSF1, HYOU1, IGF1R, IGHMBP2, IGSF3, IMPA2,
IMPDH1, IPO13, IRAK1, ITGB1BP1, ITIH5, JADE1, KANK2, KCTD12, KDM5D, KIF14, KIF20A, KMT2A, KRT18, L1CAM, LAMA3, LAMA4, LAMB1, LAMP5, LGALS3BP, LMNB1, LPL, LRP5, LRRC41, LRRFIP1, MAGEA1,
MAGEA4, MAOB, MAST2, MGP, MKNK2, MMP2, MPPED2, MRC2, MSANTD2, MT1H, MT1M, MT1X, MT2A, MTF2, MTUS1, MYH10, MYH11, MYO5C, NBPF10, NCAPD3, NFATC3, NFATC4, NFIB, NKTR, NLGN4X,
NOP2, NOP56, NOTCH2NLA, NR2F2, NR2F6, NUCLEOLIN, NUDT9, NVL, NXF1, NXN, OGN, OSBPL10, PBX3, PCNA, PCSK5, PFAS, PGC, PIEZO2, PIK3C2B, PLCB4, PLPP2, POLR3E, PRDX2, PRRC2C, PTCH1,
PTDSS1, PUF60, PURA, PXDN, RAB20, RAB8A, RABEP2, RBM26, RBM34, RBM6, REEP1, RERE, RFTN1, RFX5, RIN2, RPS4Y1, RRBP1, RREB1, RTN2, RUFY3, RXRA, SAFB2, SCAF4, SCGB1D2, SCGB2A2,
SCNN1A, SCRIB, SDHA, SETBP1, SFRP1, SFRP4, SLC26A2, SLC30A1, SLC38A1, SLC43A3, SLIT2, SMARCC2, SNTB2, SOBP, SPHK1, SRGAP2, SRRT, ST6GAL1, STIP1, SUPV3L1, SYNM, TBL1X, TCN1, TGFBR2, TGFBR3,
THAP11, TKT, TMCC1, TMT1A, TNFRSF10B, TNS1, TRIO, USP4, USP6NL, VPS28, ZBTB20, ZBTB35, ZC3H11A, ZC3HAV1, ZCCHC24, ZHX2, ZMPSTE24, ZMYND8, ZNF232, ZNF532, ZNF586

Down-regulated or lower (242):
CHMP5, LSS, TRAPPC2L, ID4, RCAN1, CXCL8, ACE2, MMP12, FAM171A1, CD59, LCN2, BIN2, GNG11, CKB, PDZK1IP1, PLPP3, PBLD, ACTN1, PHLDA1, DEFA6, BEX1, CST7, NEBL, FGGY, CKS2,
EZR, TMEM45A, ARMCX1, ACYP2, ADD3, SPINK4, WBP2, TDO2, TMEM14B, GJA1, CCN1, CLEC7A, UBL5, NEU1, SESN1, RTP4, PERP, JCHAIN, SCG5, TCEAL9, BBOX1, MAL, CASP10, CEACAM6, SELENOW,
UCHL1, DUSP5, BPHL, HDAC9, SERPINB2, ALCAM, ICAM2, RNASE6, GCA, ETS2, UBE2G2, SLCO4C1, LGALS2, ARRB2, RPL36, PRUNE2, BAMBI, CLCN3, ATF3, MGAM, CYP1B1, RNF5, POU2AF1, TIAM1, BCL2A1,
FOSL2, DOK5, NMU, EREG, CST3, PLA2G4A, TNNT1, HPGD, STC1, GUCY1B1, QPCT, EVI2A, TNFAIP6, RNF167, KLF2, TRIB2, VCAN, RHOB, SERPINI1, SPINT2, CSTA, GPR65, CD7, TUBA4A, REG1B,
KRT19, RGCC, TNFRSF17, GEM, GSTZ1, CD84, MAGEH1, BTG3, STK38L, DAXX, RGS1, CLCA1, YPEL5, CDH3, REG1A, FABP6, MARCKS, COL18A1, AP1S2, PFN2, BNIP3, CXCL1, CRYL1, DRC9, EPHA4,
SFN, MSMO1, TMEM158, GADD45A, POLD4, NDFIP1, GRB7, HLA-E, TCEAL4, FGFR3, TUBB2A, F2R, MLF1, TCL1A, CRYM, TOX3, S100A7, ENO2, CYTIP, PEA15, ADM, CCDC85B, RBM3, PRKCQ, CD3E,
CD48, EMX2, TUBA1A, DDIT4, SAT1, FABP7, OGFRL1, CXADR, DKK1, DEFB1, SKAP2, CUL4B, SH3GLB2, IL2RG, NPDC1, MMP1, RSL24D1, SLC5A6, CDC37L1, CYCS, MAP7, FOSL1, PKM, CXCL2, LTF,
LAMP3, ICA1, PLGRKT, MMP3, NT5E, CPA3, APOBEC3G, DIPK1A, BASP1, ATP6V1E1, THBS1, POLR2I, CD27, PIGP, CEMIP, RHOC, PDP1, CD52, TSPYL5, PRKACB, BEX3, NPC2, RNASE1, VSNL1, DMAC2L,
COCH, RAC2, BEX4, CPE, LY96, LCK, HLA-DRB1, STEAP1, AREG, GPR37, SYT1, MRPS16, TBC1D15, SRC, ACTA2, HERC6, PFKL, GTF2H5, RASGRP1, SLA, GGH, CAPNS1, HPGDS, DEFA5, TNFAIP8,
CLDND1, SSR4, ITK, CXCL3, AKT3, SH2D1A, MDK, F2RL1, FGF13, SMC1A, CTSS, OAT, TNFRSF11B, BBIP1, IFITM1, CAPG, HLA-DRA
